Organism: Homo sapiens
Source: Harmonizome dataset Tahoe Therapeutics Tahoe 100M Perturbation Atlas
Set type: drug perturbation
Association: gene-drug perturbation associations by differential expression of gene following drug perturbation
Measurement: gene expression by RNA-seq

Increased expression (100):
TRIO KCNMA1 MYH9 GBE1 MAGI2 FNDC3B NAV2 AGAP1 HDAC9 PDE10A ATXN1 HIVEP2 FNIP1 CDH13 IQCJ-SCHIP1 COL6A3 IMMP2L DST GRIN2A EEF1A1 CD44 JMJD1C PRELID2 FMNL2 ASPH
ZSWIM6 HSP90B1 SDK1 MYOF MACF1 ZMIZ1 AKAP12 IGFN1 APLP2 TNS3 ASAP1 TMEM132D AFF3 EPB41L2 RAB7A PLOD2 KDM4C HERC4 P4HA1 INTS6 EXOC4 HSP90AB1 SMYD3 NEDD4L UTRN
SPTBN1 BACE2 SIPA1L1 CANX ETS1 ABL2 FRMPD4 RBMS3 SEPTIN9 CADM1 DUSP10 RUNX1 RND3 AKT3 ZBTB38 RAD51B COL5A1 DIAPH2 VEGFA PRKCA ERRFI1 ENO1 ESYT2 LPP MSN
IGF1R HELZ NDRG1 FBXO32 HSP90AA1 PCBP3 SQSTM1 GLS2 TENT5A PGM3 SMG1 TNIK MBNL2 GOLGA4 CRIM1 PPARD TANC2 ZNF638 MMP12 PFKFB4 LAMC1 VMP1 IL1RAPL1 CTNNB1 PICALM

Decreased expression (100):
VIM, DCBLD2, GAPDH, HLA-B, FN1, PHLDB2, BICC1, HLA-A, HIF1A, FTH1, NAMPT, MARCKS, EIF1, LOC112694756, TMSB10, IFI6, IFIT3, TUBB, KPNB1, ITGB1, CTSD, THBS1, PALLD, UBC, RIGI,
OSMR, GNAS, UGCG, EGR1, TOP2A, VCL, MKI67, KLF6, RPL23, PARP14, PNRC1, P4HA2, STAT1, RNF213, DCBLD1, FTL, LDHA, TRIM22, HLA-E, IL6, GLIS3, TPT1, ARL6IP1, PLPP6, IGFBP3,
TMEM158, TNNC1, RUNX2, IFI16, ZNFX1, NRN1, LOX, IFIT2, SCD, WSB1, RPL12, PMP22, PTPRF, PAPPA, ASTN2, JAK2, KYNU, RPS21, RTN4, GOPC, SAMHD1, RPL36A, CFB, WDR45B, ACTG1,
GBP2, C3, GREM1, THBS2, ACSL4, RPLP0, ZFP36L1, IFITM3, CALD1, RACK1, NCOA7, ANLN, PRR11, SLC25A6, PTPN12, ZMYND8, CDCP1, TMEM41B, RAD21, MAP1B, SH3RF2, PALM2AKAP2, HLA-C, CDK17, DENND5A

Gene list: Mitoxantrone (dihydrochloride)_SNU-423
Mitoxantrone (dihydrochloride) perturbation in SNU-423 cell line (Tahoe Therapeutics)
